Gene set: BRD-K56429665_Calcipotriol_A549_24.0_h_10.0_um
Species: Homo sapiens
Database: Harmonizome dataset LINCS L1000 CMAP Signatures of Differentially Expressed Genes for Small Molecules
Set type: small molecule perturbation
Association: gene-small molecule associations by differential expression of gene following small molecule perturbation
Measurement: gene expression by L1000 assay

Increased expression (46):
- SYT1 (synaptotagmin 1)
- FGFR2 (fibroblast growth factor receptor 2)
- PDE4DIP (phosphodiesterase 4D interacting protein)
- PTGS1 (prostaglandin-endoperoxide synthase 1)
- STC2 (stanniocalcin 2)
- AQP9 (aquaporin 9)
- SHMT2 (serine hydroxymethyltransferase 2)
- EXPH5 (exophilin 5)
- 1060P11.3
- RHOBTB3 (Rho related BTB domain containing 3)
- ATF3 (activating transcription factor 3)
- EMX2 (empty spiracles homeobox 2)
- TRIB3 (tribbles pseudokinase 3)
- PIR (pirin)
- KDELR3 (KDEL endoplasmic reticulum protein retention receptor 3)
- ADAM12 (ADAM metallopeptidase domain 12)
- RTN1 (reticulon 1)
- MOCOS (molybdenum cofactor sulfurase)
- HBB (hemoglobin subunit beta)
- PSAT1 (phosphoserine aminotransferase 1)
- TSC22D3 (TSC22 domain family member 3)
- MYRF (myelin regulatory factor)
- MAP7 (microtubule associated protein 7)
- BEX1 (brain expressed X-linked 1)
- SLC7A11 (solute carrier family 7 member 11)
- CD40 (CD40 molecule)
- TRIM2 (tripartite motif containing 2)
- RAPGEF5 (Rap guanine nucleotide exchange factor 5)
- ASS1 (argininosuccinate synthase 1)
- SCG5 (secretogranin V)
- WNT5A (Wnt family member 5A)
- PCK2 (phosphoenolpyruvate carboxykinase 2, mitochondrial)
- FTH1 (ferritin heavy chain 1)
- CCL4 (C-C motif chemokine ligand 4)
- CD55 (CD55 molecule (Cromer blood group))
- DSE (dermatan sulfate epimerase)
- KCNJ2 (potassium inwardly rectifying channel subfamily J member 2)
- ASNS (asparagine synthetase (glutamine-hydrolyzing))
- DDIT4 (DNA damage inducible transcript 4)
- CLDN3 (claudin 3)
- SYK (spleen associated tyrosine kinase)
- ARG2 (arginase 2)
- WARS1 (tryptophanyl-tRNA synthetase 1)
- PHGDH (phosphoglycerate dehydrogenase)
- PLCB1 (phospholipase C beta 1)
- ALDH5A1 (aldehyde dehydrogenase 5 family member A1)

Decreased expression (44):
ATP6V0E1, AURKB, CBR3, CCL19, CCN2, CCNF, CD24, CEACAM1, CLTB, EIF1AY, FGFR4, FHL1, FLRT3, FRZB, GPX3, HES1, HEXIM1, HMGCS1, HMGN1, ID3, INSIG1, JPT1, KRT17, KRT4, KRT5,
KRT6A, KRT6B, LUM, MCOLN1, MGP, NFIB, NR2F2, NUSAP1, PGAM1, PI3, PKM, S100A7, SLC75A1, SPRR1A, SPRR1B, SRC, TACC3, TFAP2B, TIMP3
